Organism: Homo sapiens
Source: Harmonizome dataset CM4AI KOLF21J CRISPRi Gene Perturbation Atlas
Set type: gene perturbation
Association: gene-gene perturbation associations by differential expression of gene A following perturbation of gene B
Measurement: gene expression by RNA-seq

Increased expression (257):
EPHA5 GPRC5D IGSF6 TMEM82 RPL3L SNTN KCNH1 SPMIP2 CYP2E1 ADGRG3 NPPC GPR68 TM4SF19 MRO DCAF4L1 SHC4 RGS21 ETV2 TNFSF9 OR52N4 ABCC3 CCR6 TTC22 PDE6A GPR151
NCF1 SGPP2 PCDHB7 ZNF467 ADRB2 ZNF99 PIGZ XPNPEP2 CD7 SLC5A1 RXFP2 RASAL3 GNLY CELF3 B3GNT8 TBX22 KRCC1 CCL5 ARSI GMNC SHD CRYGN TBATA PTK6 GRIN2D
TRPC5OS BMP5 IKZF3 TRPV3 THRSP ELSPBP1 MUC5B SLC22A13 FETUB SSTR3 ASPA GPR20 CORO1A HCRTR2 BRINP3 LRRC52 PNMA6F DDC PTH1R ST6GALNAC2 GPX6 MYH6 UROC1 STMN4 FOXN4
IFIT1B PROZ DOK2 EIF2S3B SQOR STYXL2 FAM240C WASH8P AGA-DT CSP2 H2BK1 LINC02798 H4C12 RHEX H2BW2 CHCT1 DNAAF8 PARVG SLC22A8 C3orf80 KCNG4 IL31RA BBS5 CLDN9 STAR
PCDHB11 ATP13A5 OR2A7 OR2A25 DPF3 TMCO2 LRIT3 AWAT1 LTK SOAT2 ACE2 MPDZ IL1R1 PGA5 C9 CNTFR OR2L2 KLRF1 MYH13 FPR2 MAGEA2B CALHM3 PLET1 HAVCR1 TMED9
SH2D4B CCDC27 CAGE1 SERPINA5 P2RX2 P2RX1 GOLGA6D TAS2R50 DUOX2 KCNK4 ABCG8 DNAJB13 SHOX2 OR56A4 LCT KLHL6 CTAGE9 CPSF4L NOX3 KLK11 GTF2A1L LRRC25 KRTAP10-6 OPTC KCNA2
NPY2R DAG1 GOLGA8M LY6G6C ART4 ITGAD RGS8 FAT3 HIGD2B ASTL CWH43 SPATA9 LRRC15 PTPN22 TG ITGA8 SIGLEC15 PRPH2 NT5C1B ITGAM SPDEF VTCN1 LRRC74B OR11G2 NDST4
MPP4 ASAH2 TUBAL3 TPPP SLC51B RPH3A PTPN7 TDO2 TGM1 TGM6 IL37 ELL3 EPO ADIRF CARD9 RPA4 ALDH8A1 TMEM184A DES PDCD1 TBC1D21 FGF4 LDHC FITM1 FGF8
CYP4A22 UBE2L6 DNAJC30 TM2D1 DYNC2H1 PYY TMOD4 TFF3 ZMPSTE24 CACNB3 GRPR BORCS8 PWWP2B SHLD2 MESP2 PABIR2 TMEM106C RHEB MEX3C ASH1L DNAJC27 KCP GPANK1 CDCP1 CRABP1
SLC7A6OS UBE2M ELP2 CANX RER1 MCUB USP24 KLC3 NUFIP1 PITRM1 R3HCC1L FNBP1L ZNF93 MYO15A H2BC26 SRFBP1 DYNC2I2 TSBP1 PDPN GSE1 CCNT1 PHLPP1 RAD9A CR1L CTSZ
PRKAR2A H2AC12 RABGGTA LUZP1 TMEM161B ADAMTS1 NSD2

Decreased expression (135):
RRM1 PROX1 PLD6 RAB11FIP5 IAPP FAT2 CORIN SPATA12 CEACAM19 ASCL5 NUDT18 ZFAND1 RTP1 FIBCD1 SVEP1 ZMYND15 NTSR1 COL2A1 COL8A2 IFI27 GRIK5 ABCG4 CIITA HJV SPACA9
GPAT3 AVPR1B RHCE RPS3 MMD2 CCDC121 FAABTP SYNJ1 AKAP5 FGF23 TRIP4 WNT3A HS3ST2 FRRS1L FRAT1 CDC42EP4 INSM1 AQP7 PCDHGA5 KLK7 GOLGA8H DNAH10 TYMP HCLS1 DGCR6
SLA2 NOTCH4 ILDR2 INSL6 H2BC13 CYGB SARAF AOX1 UQCRHL NR1D2 ENTREP3 TESK2 RYR3 PSMC3 TMEM38B VARS1 MTFR2 MRE11 SF3B6 RNASE4 LYRM7 FHIT EGR1 REC8 RPP30
DPP4 SSH3 TP53I11 SPSB2 DEPDC1 GPRASP2 ZNF391 COBL ARHGDIA EPHA7 DDIT4 SLC25A26 TCFL5 ARL16 GPR171 TMEM81 SLITRK3 SLC31A1 WWP1 ANKHD1 NT5M PJA2 JUND MRPL4 MATN3
COX6B1 NDUFB6 CSF2RA MAGOH SASS6 SUPT6H RRM2B HNRNPK ATP5MC3 TSPAN33 STT3A BLZF1 ARPC3 MDFI CRYBG2 UBL7 TMEM41B CCND2 HPS4 PGK1 SNX17 ZBTB32 SEMA4D RAB1B SS18L1
FAM219B SOHLH2 ELK4 GPSM1 PFN2 LIMS2 BEAN1 CCL25 PTCH2 IFI35

Set: FAM91A1
family with sequence similarity 91, member A1.  (NCBI Entrez Gene Database, 157769)
